quetiapine mus musculus gpl1261 gse45229 chdir
Mus musculus, Enrichr library Drug Perturbations from GEO 2014

Study: GSE45229
Set type: genes differentially expressed after treatment with a drug or compound
Resource: http://www.ncbi.nlm.nih.gov/geo/

Up-regulated or higher (105):
2310076G05Rik, Actn2, Adamts1, Adora2a, Aff3, Ago3, Anp32a, Apold1, Arl4d, Arrdc2, Baiap2l1, Banp, Bbx, BC061194, Bcl6, C330006P03Rik, Ca3, Calhm2, Calml4, Cbln1, Ccdc117, Ccdc167, Ccn1, Ccn4, Cdkn1a,
Clic6, Dennd3, Depp1, Dmkn, Dnajb1, Doc2b, Drd1, Drd2, Dusp4, Dusp5, Dysf, Ecrg4, Egr2, Fam199x, Folr1, Fos, Gadd45a, Gadd45b, Gpr6, Gpr68, Ngb, H2-D1, H2-L, H2ac23, H3c1,
Homer1, Hspa1a, Hspa1b, Hspb1, Ier5l, Inhbb, Irs2, Itga9, Kcne2, Klf2, Klf4, LOC547349, Macrod2, Mbd2, Nfil3, Arc, Npepps, Nr4a1, Nr4a2, Nr4a3, P4ha1, Pbx3, Pde7b, Pkp2, Pmaip1,
Rab39a, Rad51c, Rbm12b1, Rmi1, Rsrp1, Rxrg, Sdf2l1, Serinc2, Serpina9, Six4, Slc15a2, Slco4c1, Sostdc1, Spring1, Strn, Syndig1l, Synj2, Tbc1d16, Tent5a, Tgtp1, Tiparp, Tmem215, Tmsb15l, Tnfrsf12a, Ttr,
Wnt10a, Zfp189, Zfp24, Zfx, Zhx3

Down-regulated or lower (158):
Thbs2, Eef2k, Zic3, Tmem243, Bmpr1b, Anxa11, Vgll3, Pdk1, LOC100861749, Vwf, 4432414F05Rik, Slc40a1, Tfrc, Pcyt1b, Rbm33, Lrwd1, Tnfsf13, Anxa1, Bri3bp, Tfg, Ldhd, 3110027N22Rik, Prpf38a, Fcrl2, B230214O09Rik,
Sgk2, Usp2, Camk2a, Sfi1, Ptpn5, Kcng4, Atr, Zfp945, Rn18s, F13a1, Ccbe1, Slc13a4, Bmp7, C2, Usp8, Col5a1, Fmod, Pdlim5, Myh1, Ogn, Nrip1, Dhtkd1, Pigz, Neu2, Irf8,
Dcx, Eif4ebp1, Gjb2, Qki, Pik3cd, Copz2, Scfd2, Ccnb1ip1, Sft2d3, Crispld1, Tspan4, Gpcpd1, Prkcq, B3gat1, Dgcr6, Stx3, Ddah1, Ugt1a1, Slc38a6, Tspan11, Nrxn2, Rasgef1b, Bicc1, Liat1, Cdc27,
G530011O06Rik, Ints6l, Evl, Rufy2, Cp, Strada, E030016H06Rik, Aebp1, Pop4, Endou, 4930431P19Rik, Trim59, Cldn5, Tor3a, Ehmt1, Kcnq5, Emx1, Ly6g6e, Hdgf, Plekha2, Mknk1, Traip, Hs3st1, Mettl17, Hunk,
Clec14a, Lin7b, Lpar6, Chpf2, Tmpo, Ranbp3l, Phactr2, Bmp4, Map4k2, Rprd2, Rbis, Igkv6-23, Nr1d1, Lemd1, Omd, 4930447C04Rik, Grk4, Plekha4, Dtwd2, Xlr4a, Arhgef28, Lcmt2, 1110002E22Rik, Ca8, Ms4a6b,
Tex261, Ccr6, 9130022E09, Coro1c, Igkj1, Prr16, B3galt2, LOC100047957, Rc3h2, Tmtc4, Degs2, Vwa5b2, Tfpi, Exosc1, Zkscan4, Cdkl1, 4632427E13Rik, Tctn1, Sstr1, Ankrd11, Fgfbp1, Mpzl2, Foxc1, BC022960, Fto,
Kcnj11, Amn, Dbp, Gfap, Jmjd4, Ptprn2, Pnlip, Sult1a1
